# Studies Astroglia Cx3Cr1 Nt GSE159106 1

Organism: Mus musculus
Source: Enrichr library RNAseq Automatic GEO Signatures Mouse
Set type: genes differentially expressed between conditions of a GEO RNA-seq study

Up-regulated or higher (250):
Rnd2, Pvalb, Gid4, Gjb1, Rbm33, Matn4, Trim59, Ccp110, Myrf, Sox12, Ca2, Vegfb, Ppp1r16a, Phospho1, Mturn, Deaf1, Rtn2, mt-Nd4, Gpr37, Nr2f1, Syt2, Cdr2, Anln, Guk1, Cnih2,
Mt2, Hcn2, Necab2, Ubr4, mt-Nd2, Rell2, Nrsn1, Camk2n1, mt-Atp6, Spop, Rtl1, Zbed6, Ndufa3, Vti1b, Ryr3, Shisa4, Rpl38, Gm8325, Rhou, Map3k10, Ankrd16, D630045J12Rik, Sox10, Ca14, Dnaaf9,
Mog, Spaca6, Panx2, B3gat3, Wsb2, Igfbp2, mt-Nd1, Ppp1r1b, Slain1, Wnt4, Dbndd2, Csrp1, Rhbdl3, Selenow, St6galnac6, Ugt8a, S100a16, Bcl2l2, BC030336, Fam81a, Ctxn1, Scd1, Galnt6, Begain, Tspan2,
Smim13, Fgfr2, Rps15, Rplp1, Pcsk1n, Coq2, Rps21, Kcnip2, Nnat, Plekhg3, Ttr, Pcnp, Tmem181b-ps, Vstm2l, Tusc2, Kl, Csmd1, Col8a1, Tafa5, Gfra4, Lrrc17, Cntn2, Serp2, Folr1, R3hdm4,
Plp1, Marchf2, mt-Co1, Hbb-bs, Cox8a, Pdzd4, Golgb1, Trank1, Map2, Meis2, Lpar1, Zdhhc2, Gjc3, Cplane1, Opalin, mt-Cytb, Ftl1, Mag, Qdpr, Gpr17, Prxl2a, Gjc2, Cacna1b, Ubn2, Enpp2,
Nkx6-2, Rasl10b, Mt3, Ttyh2, Kmt2d, Cadm4, Pcolce2, Kctd6, Ptprz1, Tmem278, B4galt2, Zfhx2, Enho, Cmtm5, Prr18, Rpl13, Rapgef4, Kcne2, Zfp932, Golga7b, Bend6, Cenpb, Thap12, Aktip, mt-Co2,
Rps2, Rps28, mt-Atp8, Dbi, Desi1, Clic6, Cnp, Serinc5, Cacfd1, Mzt1, Pdgfa, Ids, Cacng4, GM10702, Tmem125, Plekhb1, Pdgfra, Ago3, Ntsr2, Metrn, Htr2c, Olig2, Insyn1, mt-Nd6, Mdn1,
Atxn7l3, Arl2bp, Olig1, Septin4, Aqp1, Mtrnr2l7, Mal, Pnpla3, mt-Co3, Nus1, Elp6, Tmem181a, Scn1b, Rundc3a, Mbp, Il33, Hopx, mt-Nd3, Nbeal1, Rnf227, Lhx2, Strbp, Gm14391, Fth1, Atp11a,
Cldn11, Bcas1, Eml5, S100b, Paqr4, Gm29216, Svip, Luc7l2, Ctxnd1, GM15662, Slc6a8, Chka, Dgcr6, Ecrg4, Snhg11, Rpl41, Gm38356, Vegfa, Nopchap1, Mdm4, Cryab, Zcchc7, C2cd5, Ppp1r14a, Mobp,
Tshz2, Ermn, Fa2h, Dnlz, Rps29, Mtor, Gng13, Gm29666, Hba-a2, Igf2, Jam3, Kif5a, Grk3, Apod, Kcnj13, Tmem242, Smim45, Mt1, Rps14, Pllp, Tmem229a, Spint2, mt-Nd4l, Pclo, Stk39

Down-regulated or lower (250):
Tmem119, Itga6, Cd164, Unc93b1, Hck, Fcrl2, Cd74, Il10ra, Otulinl, Abi3, Ctsh, Gna15, Slco2b1, Gpsm3, Dst, Clec5a, Gpr34, Npc2, Ccl9, Ubash3b, Lrrc3, Lyn, Ptgs1, Tcn2, Cx3cr1,
Mfng, Tgfbr2, Lag3, Maf, Hexb, Ppp1r18, Rps6ka1, P2ry13, C1qc, Picalm, Ighm, Grn, Dock8, Rnase4, Cd33, Cotl1, Cst3, Fez2, Tnfrsf1b, Hpgd, Golm1, Cd68, Hk2, Sipa1l2, Pik3ap1,
C1qa, Rab3il1, Laptm5, Cyth4, Sting1, Sparc, Pld4, Mylip, Susd3, Cebpa, Lacc1, Rgs10, Tgfb1, Sft2d2, Fyb1, Fcgr2b, Srgap2, Arhgap30, Entpd1, Fscn1, Msn, Inpp5d, Eeig2, Ctsz, B2m,
Ccdc88b, Ltc4s, Selplg, Sla, Ncf2, Plcg2, Ctsa, Tbxas1, Lsp1, Tln1, Lyz2, Snx18, Gspt1, Man2b1, Ptafr, Frmd4a, Zfhx3, Plxdc2, Lmo2, Cfh, Plxnb2, Rrbp1, Itgb2, Olfml3, Frmd4b,
Sash3, Ikzf1, Fcgr1, Pmepa1, Tyrobp, Cmtm6, Ptpn6, Selenop, Snx2, Crybb1, Itgam, Smap2, Hnrnpf, Cap1, Icam1, Ecscr, Ly6e, Rcsd1, Lcp1, Trem2, Vsir, Galnt10, Havcr2, Parvg, Spi1,
Bicd2, Creg1, Spata13, Plekho1, Mob1a, Fam91a1, Fgd2, Swap70, Ctsd, Sall1, Mtcl2, Pik3r5, F11r, Snx17, Hexa, Hpgds, Dsp, Wasf2, H2-D1, Lgmn, Lair1, Pros1, Ctsl, Aif1, Ifngr1,
Fgd3, Spint1, Cd37, Pgcka1, Elk3, Psmb8, Vav1, Apbb1ip, Ucp2, Pde3b, Ctss, Bin2, Zfp710, Arhgap45, Cd53, Marcks, Snx5, Serinc3, Arpc1b, Stk10, Coro1b, Hvcn1, C1qb, Myo1f, Ncf1,
Coro1a, Abcc3, Pald1, Pla2g15, Stab1, Irgm2, Pacsin2, Camk1, Mtus1, Tspan14, Gmip, Ehd4, Asah1, Syngr2, Fcer1g, Prex1, Capn3, Irf8, Heatr5a, Csf1r, Pycard, Clic1, Cyba, Ostf1, Lpcat2,
Rnaset2a, Cd180, Gal3st4, Prmt2ip, Fermt3, Pnp, Il6ra, Arhgdib, Vasp, Cttnbp2nl, Txnip, Itgb5, Scamp2, P2ry12, Plek, Mpeg1, Arap3, Actb, Adgrg1, Rgs2, Lhfpl2, Cmklr1, Hcls1, Gnai2, Anxa3,
Cd14, Fmnl3, Nfam1, Adgre1, Siglech, Sipa1, Rasgrp3, Nckap1l, Tnfaip8l2, Arap1, Cd34, Epb41l2, Grap, Fcgr3, Ctsb, H2-T23, Dmxl2, Lgals9, Mafb, Kctd12, Tgfbr1, Tifab, Gns, Ly86, Slc2a5

Study: GSE159106
